Organism: Homo sapiens
Source: CM4AI KOLF21J CRISPRi Gene Perturbation Atlas, Harmonizome

Up-regulated genes (220):
CSN2, GARIN6, FCMR, PCDHGA4, ZNF366, ACSM5, PRKN, APOC2, WFDC13, SPATA22, BARX1, B3GNT9, BFAR, AMER2, HACD3, CDX1, ICAM4, NANOS2, P2RX2, PPCDC, TUBA3E, BAIAP2, CYP21A2, LGSN, SOSTDC1,
LYZ, CDKN2B, TAS2R1, ECI1, KIF3B, TAF7L, GPR21, HES3, C20orf144, TBC1D26, INAVA, TNFSF18, NIPSNAP2, C1QTNF9B, TMEM151A, NXPE4, TEDC2, IGFBP7, ZC3H11B, ZBTB26, SLC6A19, RGS4, TMEM100, TPST1, MORN2,
ERICH3, CTSS, PSG3, DNAJC22, SIX6, MTNAP1, NXPH3, BCAS1, EPHA10, IP6K3, NR5A1, MYO1G, OR6A2, TDRD6, UTS2, CRY2, TRIM31, KLHL12, MPP4, FOLR1, OR8A1, PBOV1, SERINC4, ABCA10, C15orf61,
OR10H1, PLPP6, SLC1A5, SCIN, C1GALT1C1, GPR62, ERVV-1, S100B, SPATA31H1, CIMAP2, SLC31A2, CD6, NUPR1, RWDD2A, FAM217A, REC114, OR51M1, HRH1, NR3C1, CPXCR1, FAM199X, STRC, UNC50, TTC36, NAA11,
UHMK1, CAPSL, GATA3, CDKN2A, OR2L2, RBBP8NL, EPHA5, NOS1, TMPRSS13, LONRF3, LAMB3, ONECUT3, MUC22, MUC5AC, ACSM4, TEX38, POPDC2, FGD2, SPAG11B, PCDHB10, NBEA, ABCA4, ERMN, DSPP, SPATA4,
MAGIX, ZNF257, COL6A6, CFAP99, RGCC, PRR33, LARP1, PNMA5, OR10A2, LGALS4, PTGS2, IL33, NTSR2, CD86, ADAMTS1, ZSWIM2, GLIPR1L2, VN1R2, GOLGA6L24, VXN, CYP3A7, PTGDR, FAT2, MYH13, PARVG,
SLC46A3, GBP3, OXER1, MAGEA4, ACY3, SLC6A1, CCDC187, FAM187B, MUCL1, TNFRSF14, NLRP1, P2RX6, FCRL4, ZNF556, CNGB1, NUMB, SYNGR4, NUTM2B, TAS2R39, NFYA, CALCA, DLX1, GOLGA8N, PTTG2, NOTCH2NLR,
PSORS1C1, CMPK2, ST18, TYR, ATG2A, KLRF2, SIRAL2, SCRT1, CD209, HP, APPL2, ALDH9A1, CABP4, RNF113B, PCDHA2, CIMIP6, ZSWIM3, ASIC4, NR2F2, TAL2, BMP3, TBX5, GINS3, TGM5, LRIF1,
SLC6A7, RECQL5, SLC46A2, APEX2, TMEM185A, TMEM191B, GRP, CROCC, PLPPR5, THTPA, GAPT, MYMK, KCNA6, FIMP1, SLC4A1, RNF17, SMIM35, VSIG10L, COL20A1, ZCCHC12

Silenced gene: RP9
